# TIRAP

Organism: Homo sapiens
Source: Harmonizome dataset LINCS L1000 CMAP CRISPR Knockout Consensus Signatures
Set type: gene perturbation
Association: gene-gene associations by differential expression of gene A following perturbation of gene B
Measurement: gene expression by L1000 assay

toll-interleukin 1 receptor (TIR) domain containing adaptor protein. The innate immune system recognizes microbial pathogens through Toll-like receptors (TLRs), which identify pathogen-associated molecular patterns. Different TLRs recognize different pathogen-associated molecular patterns and all TLRs have a Toll-interleukin 1 receptor (TIR) domain, which is responsible for signal transduction. The protein encoded by this gene is a TIR adaptor protein involved in the TLR4 signaling pathway of the immune system. It activates NF-kappa-B, MAPK1, MAPK3 and JNK, which then results in cytokine secretion and the inflammatory response. Alternative splicing of this gene results in several transcript variants; however, not all variants have been fully described. [provided by RefSeq, Jul 2008] (NCBI Entrez Gene Database, 114609)

Increased expression (249):
SIRT3, FGFR3, ID1, CHKB, ID3, ENO2, DCXR, EPHB2, FASN, MAGEA3, AURKB, NELL2, PI3, JCHAIN, SYNGR3, POLG2, PSRC1, SLC37A4, ADI1, SCD, INSIG1, RPS4Y1, CCNA2, BIRC5, PRDX2,
PGD, DLGAP5, STEAP3, CCNB1, ELN, MXRA7, OLFM4, RPS5, HAMP, LEF1, VPS72, GGH, FBLN1, THYN1, PRKCA, SLC25A15, GLUL, RANBP1, NMU, ANXA6, CDCA4, CCNF, SORD, TMEM50B, ACOT7,
RPA3, MAP2K6, CD9, HADHA, HMGB1, FLOT2, KIF20A, MMP12, SRD5A1, PCOLCE, CBS, HMBS, SKP2, HMGB3, TRMT5, PCP4, CNN2, TBCD, NDRG3, PRPSAP1, FEZ1, CAD, ADK, TACC3, CHI3L1,
RCN2, RXRA, BGN, FABP1, LTBP1, CHST2, RTL8C, LMNB1, AKR7A2, ANKS1B, HYOU1, SNX7, IFI30, TPX2, SPAG5, TPI1, ACACA, ACO1, ACD, SNRNP40, RNASEH2A, PTTG1, CDC45, ANP32E, CCDC85B,
COL6A2, UBE2S, UQCRC1, CDCA3, TRIP13, NUDT1, PLTP, UBE2C, TENT4A, NBL1, ELOVL6, OIP5, HK1, ESD, SPRR1A, TECR, HPF1, GALNT10, HAL, PGGHG, UBE2E3, SERPINA1, DCK, KIF1B, GCHFR,
HNRNPL, DONSON, CRLF1, ENO1, CHP1, LBR, HMMR, HRAS, SREBF1, CPOX, TAF15, RHOB, PLBD1, SMCO4, PDLIM7, KIF18B, SDHAF3, NT5DC2, NCAPD3, MEX3D, CIAO3, POLE2, DBF4, CTSB, SLC6A8,
MPP1, CLCA1, COL5A1, DDHD2, MFAP4, POLR2L, NCAPD2, PKM, GPSM2, EIF2AK2, MAGEA12, XPO7, CETN2, ALDOC, MRPL12, MXRA8, ACTL6A, NSD2, CENPX, CD99, COL6A1, TTR, PIMREG, GSTT1, ASPM,
CYP2C9, POLD1, CHMP6, PRIM1, MMP9, HNRNPA3, PENK, PLK1, MAPK1, PIP4K2B, SPRR2B, SLC16A5, FXYD1, HPR, TCF4, SPC25, GANAB, TTC3, SF3B3, UGT2B17, SUB1, TMPO, PDE3B, SLC16A1, PFKL,
BORA, WASF2, PAFAH1B3, CST3, FST, KRT16, KIF18A, NEK2, SLC2A4RG, KDM1A, CENPF, CAPZB, NAGA, FZD2, PER3, RUVBL1, SRSF1, IGHMBP2, PRKDC, FAM162A, RAPSN, ICMT, SERPINF1, THAP7, TARDBP,
ILK, DEK, PAFAH1B1, RIOX2, SLC25A1, ARHGDIA, TMEM41B, SPINK5, EXOSC4, CSRP3, ORM1, AURKA, SV2A, TK1, MCM6, SH3BGRL3, PKIA, DBP, NECAB3, PRODH, ZBTB5, PSMB3, TOP2A, CIT

Decreased expression (249):
HSPA1A, MAP7, CRYAB, IFI27, PROM1, CXCL8, MX1, DEPTOR, KRT7, ATF3, IFIT1, AZGP1, TACSTD2, PLAAT3, CPM, IFI44L, APOD, CLIC5, DUSP5, TNFSF10, HSPB8, SCGB1D2, MFAP5, IER5, SCGB2A2,
GADD45A, RND3, CTSD, TSPYL5, H2BC5, KHDRBS3, SMPDL3A, SCGB2A1, DKK1, TNFAIP3, MGLL, TFPI2, ARHGAP29, TGFBR3, IFI6, AHR, NPY1R, INAVA, MVP, ARMCX1, RAB11FIP1, ADAMTS5, FNDC3B, NRCAM, PEG10,
GABRP, FABP4, PELI1, CXCL1, DNAJC12, LXN, SERPINA5, ZNF91, CCN3, BTG1, KLF6, PLA2G4C, FLRT3, PERP, TGFA, CXCL5, PUF60, MYO6, MAP1LC3B, JMJD1C, PRSS23, CCL20, TNFAIP6, PLXNC1, MAMLD1,
PLIN2, SLC38A1, SLC1A1, AMIGO2, DST, GAS1, PTGER4, TENT5A, KRT23, SLC38A2, RBMS1, BHLHE41, IFI44, IFIH1, SGK1, PPP1R15A, STAT1, PLK2, NEU1, IL1R1, BTG2, PDZK1, EMX2, RRAGD, RSAD2,
SERPINB2, GUCY1A1, MX2, ISG20, LAMP3, CRIP1, DPP4, HMOX1, CDKN1A, IPO13, IFIT3, HTATIP2, TCIM, LRRC1, ADAMTS1, VLDLR, BAZ2B, ENPEP, WT1, PAPSS2, CD36, TUFT1, TBC1D8, UBE2L6, HOMER3,
ESRP1, AREG, RNASE1, OSBPL10, TIPARP, ADGRG2, INPP4B, RNF103, KLF4, FHL2, MBL2, LAT2, CASP7, GPX3, HSPA2, TFEC, VAMP8, H2AC6, CXCL2, CDH6, OAS2, ARHGEF12, CA2, TNFRSF21, ABLIM1,
CYP24A1, ARHGEF3, ABCB1, OXTR, SNHG32, CHRDL1, CRISP3, STK26, HNMT, NFKBIE, IRS2, ZDHHC6, CLEC3B, THBS1, STK10, AKR1B1, CMAHP, DDX21, EPB41L3, RET, CD55, ST6GALNAC5, AKR1C3, AOX1, BASP1,
AKAP12, PITX3, CLDN8, CCN2, PTEN, RIPK2, DUSP4, LYN, IQCK, IFRD1, AQP3, OPN3, NT5E, DAB2, COL15A1, GCNT3, PLOD2, INSR, KRT8, NVL, H2AC8, HERC6, RRAD, ANXA1, TNFRSF10B,
BEX4, OAS1, RUNX3, NR2F2, SPATS2L, IL6R, COBL, PIP, PKP2, UCP2, BICC1, ISG15, CST1, HECA, LGALS13, RFTN1, RRAGC, EPCAM, C3, TPD52L1, DNAJB1, CCNG2, IL15, TSC22D2, PLAGL1,
TFPI, NOTCH2NLA, JAK1, SLC4A4, KRT81, ELF1, CITED2, ALDH1A1, PHLDA2, CSTA, S100A14, GPRC5B, HSPA6, TDRD7, NME5, PYCARD, NPR3, KLK5, GRB7, OLFML2A, FGF13, YBX3, MCAM, AGTR1

Link: https://ncbi.nlm.nih.gov/gene/114609
